Organism: Homo sapiens
Source: Enrichr library LINCS L1000 Chem Pert
Set type: genes differentially expressed after treatment with a drug or compound
Resource: https://clue.io/

Up-regulated or higher (94):
CRTC3 RFX1 PLXNB1 NR3C1 SLC22A5 CPD ASRGL1 IFT81 CDHR1 EDA2R UTP25 CDH3 RNASEH2A UBE2C HESX1 NOTCH1 CREB1 EHD2 PLTP PLXNA1 JMJD6 SLC29A1 PLVAP HEMK1 SRPK3
POP5 SNCA CACNB2 PLXND1 CEBPB SLC3A2 POLR3F RPL31 PLS3 CPNE3 IFNA2 MARS1 SLC25A1 ATRAID SRC SPPL2B C5 CCKAR CEP76 SMC1A PTK2B SLC38A6 EPHA3 SPINK2 CRBN
PLSCR4 CCL25 SPN CTF1 KNG1 ADH5 SLC30A10 PLSCR2 SLC38A7 CMPK1 ALG8 PLP1 SNAPC3 SOD2 SERPINB3 ERC2 CRY2 RIMS2 CMAS RPL18 SLC35E2A SQLE PLXDC1 RGS5 SOX11
POLR2J ERLIN1 GPER1 CACNA1D GYS1 SLC27A3 ANK1 AKT3 SLC22A1 SRGN PLOD2 SLC35E1 CDC45 RFPL2 SSTR3 GET1 ABCA1 PODXL SIKE1

Down-regulated or lower (52):
ACOT7, ADCK2, ADK, ALPK1, APMAP, APOA1, ASB8, ATP5PO, BBIP1, BCR, BMP15, C11orf71, CACNA1I, CACNB1, CBLB, CCL18, CDC14B, CDK10, CEP68, CHD7, CPS1, CPS1-IT1, CSGALNACT2, CTTN, DICER1,
DKK3, DR1, DRAM1, DTX2, ENPP1, FAM234B, FTSJ1, GATA3, ID4, IGFBP1, IL16, ITGA5, ITGA6, KRAS, MIS18A, MTMR7, NR4A3, NRG1, OR10J1, PCLAF, PIGF, RETREG2, SPAG1, UBE3B, URI1,
VPS26C, ZNF132

Set: CPC009 HA1E 6H-BRD-A75301702-10.0
